Gene list: CPC014 HCC515 6H-gr-237-10.0
Species: Homo sapiens
Database: Enrichr library LINCS L1000 Chem Pert
Set type: genes differentially expressed after treatment with a drug or compound
Resource: https://clue.io/

Up-regulated or higher (41):
- ADCY2 (adenylate cyclase 2)
- ARID5B (AT-rich interaction domain 5B)
- ATP2B1 (ATPase plasma membrane Ca2+ transporting 1)
- ATP2B2 (ATPase plasma membrane Ca2+ transporting 2)
- ATXN10 (ataxin 10)
- C2CD5 (C2 calcium dependent domain containing 5)
- C5 (complement C5)
- CBLL1 (Cbl proto-oncogene like 1)
- CCDC93 (CCC complex scaffolding subunit CCDC93)
- CDH3 (cadherin 3)
- CDK10 (cyclin dependent kinase 10)
- CEP57 (centrosomal protein 57)
- CPS1 (carbamoyl-phosphate synthase 1)
- CPS1-IT1 (CPS1 intronic transcript 1)
- DCUN1D4 (defective in cullin neddylation 1 domain containing 4)
- DHRS7 (dehydrogenase/reductase 7)
- ECEL1 (endothelin converting enzyme like 1)
- GNG5 (G protein subunit gamma 5)
- HEMK1 (HemK methyltransferase 1, mitochondrial release factors N(5)-glutamine)
- ISOC1 (isochorismatase domain containing 1)
- NXT1 (nuclear transport factor 2 like export factor 1)
- PHKB (phosphorylase kinase regulatory subunit beta)
- PLXNA1 (plexin A1)
- RC3H2 (ring finger and CCCH-type domains 2)
- RFPL2 (ret finger protein like 2)
- RPL18 (ribosomal protein L18)
- SIKE1 (suppressor of IKBKE 1)
- SLC22A1 (solute carrier family 22 member 1)
- SLC3A2 (solute carrier family 3 member 2)
- SOD2 (superoxide dismutase 2)
- SPPL2B (signal peptide peptidase like 2B)
- SRGN (serglycin)
- STX1A (syntaxin 1A)
- TRIM13 (tripartite motif containing 13)
- ZP2 (zona pellucida glycoprotein 2)
- ZPBP (zona pellucida binding protein)
- ZRSR2 (zinc finger CCCH-type, RNA binding motif and serine/arginine rich 2)
- ZSCAN12 (zinc finger and SCAN domain containing 12)
- ZSCAN16 (zinc finger and SCAN domain containing 16)
- ZYX (zyxin)
- ZZEF1 (zinc finger ZZ-type and EF-hand domain containing 1)

Down-regulated or lower (28):
ADRA1A, AFF1, AHCYL2, APMAP, CAMK2B, CD86, CDC14A, CDC14B, DNAJC6, EDDM3B, ENPP1, GP2, GPR88, GSTZ1, HLA-DRA, HTR5A, IDUA, IGF2BP2, INTS9, IPO7, LMX1B, MELK, NALF2, PTPRC, RTN3,
SLC2A6, TMEM230, ZNF862
